# GSE131660 2 V 0 PIPERLONGUMINE HUMAN

Organism: Homo sapiens
Source: Enrichr library RummaGEO DrugPerturbations 2025
Set type: genes differentially expressed after treatment with a drug or compound
Resource: https://rummageo.com/

Up-regulated or higher (758):
ABCE1, ABCF2-H2BK1, ACTL6A, ACTR3, ADAM9, ADGRL2, ADNP, AEBP2, AGFG1, AGK, AGPS, AHCTF1, AHCYL1, AK6, AKAP11, AKAP9, AKR1B10, ALCAM, ALMS1, ANKRD17, ANKRD28, ANKRD50, AP2B1, AP3M1, API5,
APPL1, AQR, ARHGAP11A, ARL2BP, ARMC10, ARPC3, ARPP19, ARTN, ASCC3, ASF1A, ASPH, ATAD1, ATAD2, ATG3, ATP13A3, ATP2C1, ATP5F1B, ATP5F1C, ATP5F1E, ATP5MC3, ATP5MF, ATP5MJ, ATP5MK, ATP5PB, ATP5PF,
AURKA, B3GALNT2, BARD1, BAZ1A, BAZ1B, BCAS2, BCLAF1, BICC1, BIRC6, BLTP3B, BNIP2, BOD1, BORA, BRCA1, BRCA2, BRCC3, BRD7, BTAF1, BTF3L4, BUB1, BUB1B, BUB3, BZW1, C1QBP, CACYBP,
CALD1, CALM2, CALU, CAND1, CANX, CAPRIN1, CAPZA1, CAPZA2, CASP8AP2, CBLL1, CCDC50, CCDC59, CCNA2, CCNC, CCT2, CCT3, CCT4, CCT5, CCT6A, CCT8, CD44, CD58, CDC5L, CDC7, CDH11,
CDK1, CDK14, CDK7, CDKN3, CDV3, CEBPZ, CENPE, CENPF, CEP152, CEP192, CEP295, CEP350, CFAP97, CFL2, CHCHD2, CHCHD3, CHD1, CHEK1, CHUK, CKAP2, CKAP2L, CKAP5, CKS1B, CLINT1, CLOCK,
CLTC, CNN3, CNOT1, CNOT2, CNOT6, CNOT7, CNTNAP3, COASY, COPB1, COPG2, COPS2, COPS3, COPS4, COPS6, COPS8, COX5A, COX7A2, COX7B, COX7C, COXFA4, CPNE3, CPSF3, CRYBG1, CRYZ, CS,
CSDE1, CSE1L, CSTF3, CTDSPL2, CTNNAL1, CTSC, CUL1, CUL3, CYRIB, DAND5, DBF4, DCAF13, DCLRE1A, DCTN4, DDX1, DDX3X, DDX5, DDX6, DEK, DENND11, DEPDC1, DERA, DESI2, DHFR, DHX15,
DHX36, DHX9, DIS3, DLGAP5, DNA2, DNAJA2, DNAJC19, DNM1L, DOCK10, DROSHA, DSCC1, ECPAS, ECT2, EEF1A1, EEF1B2, EEF1E1, EIF1AX, EIF2S1, EIF3E, EIF3L, EIF3M, EIF4A1, EIF4E, EIF4G2, EML1,
ENOPH1, EPRS1, ERH, ERLIN1, ESD, ESYT2, EXO1, EXOC4, EXOC5, EYA4, EZH2, FAM111A, FAM111B, FAM3C, FANCI, FAR1, FAT1, FAT3, FBXO11, FBXO30, FBXO5, FIGNL1, FKBP3, FMR1, FNDC3A,
FUCA2, G3BP2, GALNT15, GART, GDI2, GGH, GHITM, GMPS, GPD2, GRSF1, GTF2A2, GTF2H1, GTF2H5, GTF3C3, GTF3C6, H2AZ1, H2BC11, H2BC17, H2BC18, H2BC3, H2BC4, H2BC5, H2BC9, H3-3B, H4C15,
HAT1, HAUS6, HDAC2, HDDC2, HEATR1, HECTD1, HMGB1, HMGN1, HMGN2, HNRNPA3, HNRNPC, HNRNPH1, HNRNPK, HNRNPR, HNRNPU, HPRT1, HSDL2, HSP90AA1, HSP90AB1, HSP90B1, HSPA4, HSPA9, HSPD1, HSPE1, IARS1,
IARS2, IBTK, ICE1, IFIT5, IFT56, IL6ST, ING3, INTS7, IPO11, IPO5, IPO7, IQGAP1, ITGA4, ITGB1, IVNS1ABP, KCTD12, KCTD3, KCTD9, KIF11, KIF14, KIF15, KIF20A, KIF20B, KIF23, KIF2A,
KLHDC10, KNTC1, KPNA2, KPNA3, KPNA4, KPNB1, LAMP2, LAMTOR3, LAMTOR5, LARS1, LAYN, LDHB, LDHD, LDLR, LIN9, LPGAT1, LRBA, LRIF1, LRIG3, LRP12, LRPPRC, LRRC8B, LSM8, LUC7L2, LYPLA1,
MACF1, MAD2L1, MAGI3, MAGOHB, MAP3K2, MAP3K20, MAP3K4, MAPK6, MARCHF7, MBNL1, MCMBP, MED12, MED4, MELK, METAP1, METTL9, MIER1, MIS18BP1, MKI67, MKLN1, MMADHC, MOB4, MRPL13, MRPL19, MRPL32,
MRPL35, MRPL39, MRPL50, MRPS10, MRPS18C, MSH2, MTAP, MTCH2, MTHFD2, MTMR2, MTPN, MTREX, MTRF1L, MYL12A, MYL12B, MZT1, NAA15, NAA50, NACA, NAE1, NAMPT, NCAPG, NCAPG2, NCKAP1, NDC1,
NDC80, NDUFA5, NDUFA6, NDUFAB1, NDUFB3, NDUFS4, NDUFS5, NDUFV2, NEMF, NIFK, NIPBL, NMD3, NOC3L, NOL11, NOL8, NPM1, NQO1, NR1D2, NRAS, NRIP1, NSA2, NSMAF, NUCKS1, NUDCD1, NUDT21,
NUF2, NUFIP2, NUP107, NUP160, NUP205, NUP35, NUP54, NUSAP1, OGFRL1, OLA1, ORC3, ORC5, ORMDL1, OXCT1, PABPC1, PAIP1, PALLD, PALS2, PANK3, PAPOLA, PARP9, PAXBP1, PAXIP1, PBK, PBRM1,
PCGF5, PCM1, PCNP, PDCD2, PDCD5, PDGFD, PDIA6, PDS5A, PDS5B, PEG10, PGRMC2, PHF3, PHIP, PICALM, PIGK, PIK3C2A, PITPNB, PKN2, PLK4, PLRG1, PMPCB, PNRC2, POGLUT3, POLE2, POLR1B,
POLR2B, PON2, POT1, PPA1, PPIA, PPM1A, PPP1CC, PPP1R9A, PPP2CA, PPP4R1, PPP4R3A, PPWD1, PRDX3, PRELID3B, PRKAA1, PRKDC, PRNP, PRPF40A, PRRX1, PSIP1, PSMA1, PSMA2, PSMA3, PSMA4, PSMA6,
PSMC2, PSMC6, PSMD1, PSMD14, PSMD5, PSMD6, PTCD3, PTP4A1, PTPN12, PTS, PUM2, PUM3, PUS7, PYGL, QSER1, RAB1A, RAB32, RAB33B, RABEP1, RACGAP1, RAD21, RAD23B, RAN, RANBP2, RAPGEF6,
RAPH1, RARS1, RBBP7, RBBP8, RBIS, RBM26, RBM27, RBMX, RCHY1, RDX, REV1, REV3L, RFC3, RFC4, RGPD6, RHEB, RICTOR, RINT1, RIOK2, RLIM, RMP64, RO60, ROCK2, RPE, RPL17-C18orf32,
RPL19, RPL21, RPL22L1, RPL23, RPL23A, RPL26, RPL30, RPL31, RPL32, RPL34, RPL35A, RPL36AL, RPL37, RPL37A, RPL39, RPL5, RPL7, RPL9, RPS11, RPS12, RPS13, RPS15A, RPS18, RPS20, RPS23,
RPS25, RPS27, RPS27A, RPS3A, RPS5, RPS8, RRM1, RSL24D1, RTRAF, RYK, SACS, SCAF11, SCAF8, SEC22B, SEC31A, SEC61G, SEC63, SELENOI, SEM1, SEMA3A, SEMA3C, SENP6, SEPHS1, SEPTIN11, SERPINA2,
SESTD1, SET, SETD2, SF3B1, SF3B6, SFXN1, SGCE, SH3GLB1, SHLD2, SKIC3, SLC19A1, SLC25A13, SLC25A5, SLC4A7, SLIRP, SLK, SLTM, SMARCA5, SMARCAD1, SMC3, SMC4, SMCHD1, SMG1, SND1, SNRPD2,
SNRPE, SNRPF, SNRPG, SNX5, SOAT1, SP3, SPART, SPDL1, SRFBP1, SRI, SRP72, SRPK1, SRSF10, SRSF7, SS18, SSB, SSBP1, SSR3, SSX2IP, STAG2, STEAP2, STIP1, STT3A, SUB1, SUCLA2,
SUMO2, SYNCRIP, SYNE2, TAF1D, TAOK1, TARS1, TASOR2, TBL1XR1, TCP1, TEX10, TFAM, TFRC, THOC2, THOC7, TLK1, TMEM123, TMEM126A, TMEM14C, TMEM167A, TMEM168, TMEM209, TMSB4X, TMX3, TNPO1, TNPO3,
TNRC6A, TOMM5, TOMM70, TOP2A, TOPBP1, TPR, TPT1, TRA2B, TRIM24, TRIM33, TRIP12, TSLIG3B, TTK, TUBA1B, TWF1, TXN2, TXNL1, TYMS, UBA2, UBA3, UBA6, UBE2H, UBE2K, UBE2N, UBE2Q2,
UBE2T, UBE2V2, UBE3C, UBP1, UBQLN1, UBXN4, UCHL3, UCHL5, UFL1, UFM1, UGT8, UPF2, UQCRB, UQCRC2, URI1, USP1, USP14, USP15, USP34, USP37, USP47, USP7, USP9X, UTP20, VAPA,
VBP1, VCAN, VDAC1, VDAC2, VDAC3, VEZF1, VEZT, VIRMA, VKORC1L1, VPS26A, VPS29, VPS35, VTA1, VWDE, WAPL, WDHD1, WDR3, WDR35, WDR75, WDR76, WEE1, XPO1, XPO4, XPO7, XPOT,
XRCC5, XRCC6, XRN2, YBX1, YES1, YTHDF2, YTHDF3, YWHAQ, YWHAZ, ZFAND1, ZFHX4, ZFX, ZGRF1, ZKSCAN1, ZMYM4, ZNF134, ZNF143, ZNF146, ZNF148, ZNF207, ZNF281, ZNF398, ZNF460, ZNF480, ZNF507,
ZNF614, ZNF644, ZNF649, ZNF721, ZNF776, ZNF800, ZNF888, ZZZ3

Down-regulated or lower (600):
KMT2D, GTPBP3, CD81, H1-10, CPTP, SLC52A2, ATCAY, RNPEPL1, HGFAC, KLC3, BTBD19, PRSS27, LY6E, FZD7, MICOS10-NBL1, TRADD, DYRK1B, CYP1A2, CSNK1G2, CXXC5, BSG, FAM174A, NUDT22, SBDS, ZNRF1,
LMBR1, DDR1, AMN, PDE4A, ATP5F1D, SLC38A10, SELENBP1, FAM89B, SMIM44, ZNHIT2, NUGGC, FOXK1, IGFL4, CHST12, SAMD1, HDAC10, DTX2, TRPM4, SEMA6B, SAMD12, TMEM91, SH3GL1, AJUBA, RHPN1, RAB40C,
COQ8B, KMT2B, SAP25, EMILIN3, SLC35E4, SPNS1, MED18, NDUFS7, DGKZ, NFKBIL1, NSMF, ULK1, TCF7L1, DVL1, MAB21L3, TMC6, MYADML2, RNASEH2A, ADGRL1, ADAMTS13, HTR3B, CASKIN2, SEZ6L2, NUBP2, ZNF205,
MIDN, KIF7, IRF2BP1, PPP1R16A, ZNF517, MAEA, HMG20B, TAF1C, JAG2, CKB, CSAD, SBK3, RTL8C, INF2, MAFK, LIMD1, PEDS1, ADAMTSL4, NCOR2, PGAP6, CRTC1, SLC25A22, WTIP, NHSL2, UQCR11,
TTYH3, PDILT, R3HDM4, ADGRD2, SCAND1, MFSD12, TMEM59L, IBA57, NACC1, TGFBR3L, OPRD1, BICDL2, TSC2, FEM1C, KLF15, ZNF219, G6PC3, RABL6, ATP6V0C, TMEM187, WDR24, C1QTNF12, TMEM134, GALNT6, CACFD1,
OIT3, ICOSLG, ABCA2, MEGF8, CAPN15, H6PD, RNF103-CHMP3, SLC60A2, PGAM5, DPEP3, RFNG, CIMAP1D, TIGD5, PNPLA2, RASA4, SLC29A2, LBX2, AZIN2, TMEM132A, FBXL19, YIF1B, ZACN, TRABD, CIC, NCLN,
TRIM41, DENND6B, CCDC78, GLIS2, ALDH2, TAPBP, PKD1, HAP1, TMEM129, NME1-NME2, HELZ2, SLC22A17, REXO1, MAN2C1, IDUA, PLD3, SNURF, MOG, ZFTRAF1, TEDC1, TBL3, LIME1, CLCN7, MTG1, FADS2,
NECAB3, NHSL3, ATG2A, FSIP2, GNA11, EHBP1L1, ZNF844, GPC1, ARMC5, IKZF3, CHMP6, RBCK1, HCAR1, ZNF707, RPH3AL, FAM174C, LMF2, TMEM236, PHLDA3, LURAP1, RHBDD3, NPBWR2, PROSER3, STRA6, MTHFR,
OGFR, TBC1D10B, PLXNA3, TLE3, C2orf81, CNOT12, KIAA1328, TXN2, TMUB1, MROH1, ORAI2, WFIKKN1, ATOSB, MYH11, DOT1L, TNRC18, ARRDC1, SH2D3A, BSND, CHTF18, ACTRT3, NPDC1, RAVER1, PIDD1, DGKQ,
UBXN6, CDCP2, MVD, LRCH4, ANKRD30BL, MAP2K2, PPP1R13L, C19orf25, CROCC, PIM3, PLCD3, PWWP2B, UQCC3, EGLN2, FAM117A, NDOR1, CD276, FIBCD1, MGRN1, BRAT1, PPP1R12C, CBX2, PER1, NEIL1, APBA3,
RAB1B, TCIRG1, FGFR4, GGA1, SGSM2, CAVIN1, SNX21, PDPN, BRSK2, PLEC, PROB1, CARD9, TAS1R3, SYNE4, PRKN, AGRN, PRR12, TTC9, RECQL4, SPATA2L, EPS8L2, SH3PXD2A, FCGRT, MICALL2, ZSWIM9,
ATP9B, KDM4B, LMTK1, SLC66A2, PPP1R9B, FBXL8, SLC25A23, LFNG, SMTN, FBXL18, CSNK1D, GLI4, FLT3LG, SCAMP4, CERS4, LRRC14, KRABD3, LTBP4, SLFN12L, SULT1A1, GRIN3B, PAGR1, SAMD4B, SWSAP1, COMT,
CCDC85B, EPOP, MAP1S, CAMSAP3, ST3GAL2, SETD1B, TGFB1, MAMDC4, KCTD5, BBLN, PPP1R3F, SLC35E2B, GIPC1, PDF, SIRT6, MTSS2, ZNF703, GASK1A, TSSC4, MAPK8IP3, EME2, CBX6, COL5A1, UNKL, UPK3B,
NMNAT3, GPAA1, FBXW5, SIX5, CHST1, EGR3, PLXNB2, CDCP1, ATP13A1, MOB3A, MYADM, SPATA21, MXD4, CYP20A1, FAM43A, SLC25A21, C15orf40, TSLIG3C, PSPN, RGPD5, LTBP3, MYO15B, CEP170B, SLC9A1, CBX4,
ALDH3B1, PHLDB3, MVB12A, AP5Z1, GPT, CCNO, CLUH, UNC5B, MMACHC, CORO7-PAM16, NRARP, PIAS4, NHERF1, HLA-DQA1, PITX1, CTSD, FASN, HLA-DRB3, RNF44, ARGFX, ANTKMT, REX1BD, ABHD17A, KIFC2, QNG1,
CLASP1, ST6GALNAC4, FSCN1, IRF2BPL, RCSD1, LRRK1, FBRS, ING1, GMIP, CYB5R3, SLC30A3, LRFN1, CDK10, TFF2, SLC2A6, PCNX3, LDLR, MBD6, C1orf159, ETF1, D2HGDH, HLA-B, SLC7A5, RANGAP1, RNASE12,
FKBP8, FAM53B, PARP10, CYBC1, ZNF764, ZCCHC24, PEX16, CDPF1, LZTS2, SCARF2, MN1, FXYD6-FXYD2, HEXD, IL17REL, TLCD2, DMPK, ASPHD1, ZMIZ2, UBTD1, SLC26A1, PEX26, EVI5L, DMWD, HSF1, PLBD2,
SLC6A6, PPP1R37, PML, TMEM213, LRRC45, TCEA2, ENTREP3, WIZ, GATD1, TPRN, AURKAIP1, PROM2, ACAP3, ICAM5, CYP27A1, TNK2, LPIN3, DRAXIN, SLC25A45, BANF1, NAV3, CUEDC1, ARVCF, PLEKHG2, NUMBL,
SNAPC2, SOX12, STK32C, TP53I13, RARG, ZDHHC8, PRRC2A, FAAP20, CTNNBIP1, TICAM1, AP5B1, SCAF1, MVK, KLF16, SNX15, MAP3K11, ZNF626, LGALS3BP, ZGPAT, HDGFL2, PALM3, ACADL, FBXO46, VHL, FRMD8,
STK11, TELO2, ADAMTS10, NHERF2, FLT4, GP1BB, ZNF316, GAS2L1, ZDHHC12, NELFB, PLEKHH3, TTLL3, PRX, BOP1, GHDC, AMDHD1, BCORL1, GPR137, TRIM73, SH2B1, MLF2, TMEM161A, SIPA1L3, MCRIP1, ZNF785,
ZBTB7A, GNB1L, GRK2, ADA2, SPPL2B, PGGHG, TMEM94, POLR2E, HAGHL, CTXN1, PGPEP1, TMEM250, MAP3K10, MED16, FLG, TOM1, PLXDC1, FN3K, SPG7, SCRIB, LAMA5, ASPNAT, TIPE1, FLYWCH1, SPTBN5,
ARHGEF1, GPR157, UNC13A, SREBF2, FBXL16, CLEC18A, RABAC1, MIB2, EMC10, JUND, GADD45B, GDPGP1, PALM, WDR81, PNPLA3, YJEFN3, NR4A1, SLC75A1, PLPPR2, RNASEH1, SLC27A1, CERS1, KCNK6, C2orf92, HES6,
FAM228B, ELOF1, PAK4, SBF1, TEPSIN, RAB43, RTN4R, TBC1D8B, CCDC194, SHANK3, SYT3, INTS1, NPIPB2, MAZ, UBALD1, TMEM132E, SLC39A13, NRGN, EPN1, SESN2, BTNL8, HLA-DQB2, AMH, ASTN2, LRP3,
MIIP, WDR97, MRI1, C6orf132, HNRNPA0, KLHL17, FBRSL1, IER2, UPK3BL1, EFCAB3, DAPK3, DOK7, PLEKHA4, TSC22D4, ARHGAP45, TSGA10IP, TMEM259, ARHGAP33, ARAP1, SLC11A1, QPCTL, RNF166, COL7A1, FAM241A, PIGQ

Study: GSE131660
